# Indomethacin-4.5 mg/kg in Water-Rat-Liver-3d

Organism: Rattus norvegicus
Source: Enrichr library DrugMatrix
Set type: genes differentially expressed in rat or human cells and tissues after a compound
Resource: https://ntp.niehs.nih.gov/drugmatrix/

Up-regulated or higher (336):
Aadat, Abhd8, Ace, Acly, Acp2, Acsl1, Acta2, Acy1, Adh1c, Adi1, Adora1, Adtrp, Ak2, Akap6, Alas1, Amfr, Anapc11, Anapc5, Ang, Apoa1, Apoe, Arg1, Arl8b, As3mt, Asic3,
Tat, Atp2b1, Atp2b4, Atp5f1a, Atp5f1c, Atp5mf, Atp6v1c1, Bach1, Bcas2, Btbd1, Bzw1, C2, C3, C8b, Ca3, Ccdc47, Ccl6, Cct2, Cd302, Cdc42, Cdc50a, Cdh1, Cdip1, Cdv3l1, Cela1,
CES5, Cfi, Chmp5, Chpt1, Ciao2a, Ciapin1, Cideb, Clu, Comt, Copa, Copb2, Cops9, Cox19, Cp, Cpb2, Cpne8, Cpt1a, Creg1, Creld2, Cstb, Ctsh, Cyp1a2, Cyp2c11, Cyp2c6, Cyp3a18,
Cyp3a23-3a1, Dcxr, Ddx6, Decr1, Degs1, Desi2, Dnaja2, Dnajb9, Uox, Dpys, Dstn, Ebpl, Eci3, Eef1b2, Eef2, Egfr, Egln1, Eif3g, Eif3h, Enpp2, Ergic1, Esd, Etfb, F10, F5,
Fabp1, Fabp7, Fads2, Fahd2a, Fam162a, Fbp1, Fetub, Fgb, Fh, Foxn3, Ftcd, Fth1, G0s2, Gadd45gip1, Gbe1, Gc, Gch1, Gda, Gemin6, Ghr, Glod4, Gnmt, Gnpnat1, Golm1, Gpm6a,
Grhpr, Gsta2, Gsta3, Hadh, Hand1, Hmgb1, Hmgn1, Hprt1, Hsbp1, Hsd17b10, Hspa5, Hspa8, Hspe1, Id2, Id3, Idi1, Inmt, Isca2, Isg20l1, Ivd, Jagn1, Katnbl1, Kcna2, Kdelr2, Khk,
Kmo, Lamtor2, Laptm5, Larp4b, Larp7, Lcat, Lipc, LOC498277, LOC685548, Lsm14a, Ltap1, Luc7l2, Lurap1l, Lyve1, Manf, Map2k5, Mat1a, Mfsd2a, Mgat1, Mgat4b, Mgmt, Mgst1, Mob4, Mrfap1, Mrpl30,
Mrpl32, Mrps35, Msrb1, Mtarc1, Mtarc2, Mtdh, Mtss1, Mxd4, Myd88, Ndufa3, Ndufa5, Ndufb8, Ndufv2, Nedd8, Nherf1, Nit1, Nme2, Nme3, Npm1, Nptn, Nr1h3, Nudt21, Nudt4, Optn, Orm1,
Os9, Ostf1, Otc, Oxr1, Papss2, Park7, Pcbp1, Pcf11, Pck1, Pdpk1, Pemt, Pfdn2, Pfkfb1, Pgap6, Plaat3, Plac8, Plpp3, Polr2i, Pon1, Ppa1, Ppp1ca, Prdx1, Prdx4, Prelid1, Prkd3,
Psenen, Psma4, Psma6, Psmb2, Psmb3, Ptcd3, Pts, Pttg1ip, Pxmp2, Pxmp4, Qki, Rab5if, Rai14, Rarres2, Rbm25l1, Rbm8a, Rcl1, Retreg1, RGD1563521, RGD1565157, Rnf130, Rnls, Rpl10, Rpl21, Rpl29,
Rpl32, Rpl35a, Rpl6, Rpp14, Rps10, Rps11, Rps17, Rps20, Rps5, Rps6, Rps8, Rrp7a, RT1-Da, S100a16, Sar1b, Sarnp, Scp2, Sdc2, Sdf4, Sds, Secisbp2l, Serpina3c, Serpina3m, Serpina3n, Serping1,
Slc40a1, Slc7a9, Smim26, Snrpb, Snrpel1, Snw1, Socs2, Sparc, Spcs3, Sppl2a, Ssr3, Ssx2ip, Stard10, Sub1, Sult1a1, Sult1c2a, Sult1e1, Sult2a1, Swi5, Tbca, Timm8a1, Tm4sf4, Tm9sf1, Tm9sf2, Tmed9,
Tmem11, Tmem150a, Tmem176a, Tmem183a, Tprg1l, Tpt1, Trak1, Tram1, Trap1, Tsku, Ttc1, Txn1, Ube2b, Ube2f, Ubqln1, Ugdh, Ugp2, Ugt2b15, Unc5a, Upb1, Uqcc2, Uqcrh, Use1, Usp38, Utp3,
Vtn, Washc3, Wbp1l, Wbp2, Wdr1, Wfdc2, Wsb2, Xpo1, Ybx1, Yipf1, Zfp36l1

Down-regulated or lower (264):
Abcb11 Abcb6 Abcc6 Abhd14b Acaa2 Acadl Acadm Acsl4 Actl6a Adora3 Adss2 Auh Ahcy Akr1c14 Akr1d1 Akr7a3 Alas2 Alb Aldh3a2 Ankrd13c Anpep Apcs Apoa2 Apoa5 Araf
Arhgef19 Asgr2 Atp13a1 Atp5mc2 Baat Babam2 Banf1 Bkgd Bmal1 Bsg C17h6orf62-ps1 C5h1orf210 C5l1 Ca5a Capn15 Cavin3 Ccs Cdk11bl1 Cdo1 Ces1c Chst10 Cisd1 Clpx Cmbl Cnppd1
Copz1 Cox7b Cpn1 Csad Csrp1 Cth Ctsc Cxcl12 Cyb5a Cyp2e1 Cyp2f4 Cyp51 Cyp7a1 Dapk1 Ddc Depp1 Dgat2 Dhtkd1 Diaph1 Dio1 Dram2 Dusp11 Ebp Echdc2 Eif5
Ephx1 Ephx2 Erlin1 Faap24 Fads1 Fasn Fcna Fkbp1a Fmo1 Furin Gamt Gars1 Gck Gckr Gdi2 Gjb1 Glmp Glod5 Glyatl2 Gspt1 Gstm1 Gstt3 Gusb Haao Hadhb
Hao2 Herpud1 Hmga2 Hmgcs1 Hnrnpk Hp Hpn Hrg Hsd17b2 Hsd17b6 HSD3B Ibsp Inhbe Insig2 Ip6k1 Itih3 Itih4 Pnp Kmt2b Lamtor4 Ldha Ldhal1 Lhpp LOC120101643 Lyplal1
Macrod1 Mag Mal2 Maob Mat2b Mbl1 Mdh2 Med1 Mgat3 Micos10 Mif Mmp2 Mogs Mpc1 Mpnd Mrpl9 Mrps25 Mrps33 Msmo1 Ndufb5 Nedd4 Nfe2l2 Nipsnap1 Nipsnap3a Nlgn2
Nme1 Nnt Nptxr Nr1h4 Nrep Nudt16l1 Osbpl9 Osgin1 P4hb Pabir1 Pah Pbld1 Pcca Pccb Pcmtd2 Pdia3 Pdia5 Pecr Pgam1 Pgk1 Pgrmc1 Phb2 Phpt1 Pigr Pip5k1c
Pklr Plbd2 Plcg1 Plg Pmpca Pmvk Pnrc1 Popdc2 Ppp1r3c Prodh2 Prph Psmb10 Psmb7 Psmc2 Psmd2 Psme1 Pyroxd2 Rab29 Rack1 Ran Rbbp7 Rbis Rcbtb2 Rdh16 RGD1561181
RGD1564906 Rida Rmnd5a Rnf128 Rpl12 Rpl18 Rpl23 Rpl39 Rps15 Rps19 Sc5d Scn4a Sdhb Selenbp1 Selenof Selenop Selenow Serbp1 Serp1 Serpind1 Sert1 Slc10a1 Slc16a1 Slc19a2 Slc22a1
Slc22a7 Slc25a30 Slc37a4 Slc39a4 Slco2b1 Smad5 Smpd1 Sod1 Sorbs2 Srsf5 St3gal6 Stac3 SULT1C1 Sumo3 Tacr1 Taldo1 Tarbp2 Tars1 Tbce Timm10 Timm13 Tln2 Tmed2 Tmed7 Tmem14c
Tmem223 Tmem256 Tmub1 Tnfrsf9 Tor1a Trappc1 Trappc13 Trappc2l Tsc22d1 Tubb4b Txndc15 Uso1 Vamp4 Zfhx4
